Gene set: GABRP knockdown 96h HA1E
Species: Homo sapiens
Database: Enrichr library L1000 Kinase and GPCR Perturbations
Set type: genes differentially expressed after knockdown, knockout, mutation or overexpression of the named gene
Resource: https://clue.io/

Up-regulated or higher (300):
ABHD10, ABRAXAS2, ACKR5, ADARB1, ADGB, ADM2, ADRA1B, ADRA2C, AGBL2, ANKRD28, AP2S1, AP3M2, ASPSCR1, B9D1, BAZ2A, BCL2L10, BCO1, BEGAIN, BMP3, BRMS1, BTG4, BTN2A3P, CABP1, CACTIN, CBFA2T2,
CCDC85B, CCN6, CCND1, CCNF, CCNK, CCT4, CD5L, CDCA8, CDH4, CDK20, CDK5R1, CDON, CDT1, CEP250, CETN2, CFAP46, CFAP69, CHAD, CHEK2, CHRNA2, CHRNA6, CLDN11, CLEC16A, CLN6, CLXN,
CMKLR2, CNNM1, COL19A1, CR1, CSTF1, CXCR4, DCTN5, DDX51, DENND5B, DGKE, DIAPH3, DLGAP1, DNAAF1, DNAI2, DNASE2, DOCK5, DTNA, DYRK1A, ECT2, EDRF1, EFNA2, ELL, ELP6, EMID1, EPCIP,
EPO, ERG, EVPL, EXD3, EXTL1, FAM204A, FAM76A, FARP2, FEN1, FIP1L1, FSTL4, GBF1, GCG, GDF11, GEMIN4, GGA1, GJB1, GK, GK3, GLB1, GLP1R, GNAS, GNG7, GOLGA5, GOLGA8G,
GPR107, GPR135, GSTA4, GSTZ1, HCG9, HCP5, HGC6.3, HMGN5, HOXB3, HOXB6, HTR7, ICAM5, IDH2, IER3, IFNA6, IGHG1, IGLV4-60, IGLV6-57, IKBKG, IL22, INCENP, INSL5, INSL6, INTS5, KCNG1,
KCNIP1, KIAA0485, KIN, KRT38, LAMA1, LCN1, LHX2, LMTK2, LOC100129648, LOC441204, LUZP2, LYN, LYZL6, MAB21L2, MAP1S, MARCKSL1, MAS1, MAST2, MAX, MCAT, MCL1, MCM10, MCM2, MECR, MMS19,
MORN1, MR1, MTF1, MTX2, NAV3, NDST2, NEU2, NFKB2, NFS1, NLGN1, NLGN4X, NLGN4Y, NOP14, NPLOC4, NR3C1, NRIP2, NTN3, OGFR, OMP, OR2F1, OR7C1, OSBPL7, OTUD4, P4HB, PDCD6,
PDE6A, PGS1, PHLDA2, PICK1, PIK3R4, PIN1P1, PITPNM3, PKD2L2, PKNOX1, PLEKHA2, PLEKHH3, PLG, PLOD2, PML, PMM1, POLR1F, POLR2A, POLRMT, PPIP5K1, PPP2R2D, PRAMEF12, PRMT2IP, PROSER1, PSTPIP1, RAB35,
RALY, RASL10A, RBBP6, RBM10, RBMS2, RBMXL2, RFX2, RIBC2, RNF19B, RNF216, RNF32, RPIA, RPL12, RPL13A, RPL19, RPL41, RPL7, RPS15A, RPS18, RPS20, RPS4X, RRAGB, RXFP3, S100A1, S100A6,
SCNN1A, SECTM1, SELL, SERPINB3, SERPINB4, SERPINB7, SH2B2, SHBG, SIGLEC8, SLC12A3, SLC22A14, SLC25A42, SLC28A1, SLC35A2, SLCO1A2, SLFN12, SMC2, SMCP, SNRPA, SNX15, SON, SPAG1, SPR, SPTAN1, SPTLC2,
STAG2, STAT1, STAU1, STX6, TASOR, TBC1D10B, TBL3, TECPR2, TEKT2, TESPA1, TEX28, THAP9, THNSL1, TIMM10B, TMEM121, TMEM231, TMF1, TMPRSS11D, TMPRSS15, TNIP2, TOR1B, TRAF3IP2, TRIM14, TRIM3, TRPM3,
TSGA10, TTLL12, TTLL5, TTTY14, TUBAL3, TUBGCP2, UBQLN3, UGT2A3, UPB1, USP18, WAC, WDR25, WWP2, ZC3HAV1, ZFY, ZMYND10, ZNF274, ZNF280B, ZNF45, ZNF473, ZNF639, ZNF84, ZPBP, ZSCAN5A, ZZEF1

Down-regulated or lower (300):
ACKR2, ADAM23, ADAMTSL4, ADH7, ADRB2, AGFG1, AKAP5, AKAP6, ALDH5A1, ALG8, AMT, ANXA2P3, AOC3, ARID3B, ARMC9, ARPIN, ARSB, ASB1, ASTN1, ATG16L1, ATP2B3, ATP6V0D1, AZGP1P1, B4GALT2, B4GALT6,
BAAT, BCL2L11, BID, BLOC1S1, BTD, C17orf75, C19orf73, C6orf47, CABP5, CACNA1F, CALY, CAMK2B, CBY1, CCDC106, CCDC86, CCL16, CCNB1IP1, CD177, CD44, CDC25B, CDC27, CDH22, CELA2A, CEMP1, CENPO,
CHMP2B, CHRNA1, CPM, CPNE6, CSNK2B, CST4, CTF1, CTNNA2, CTNS, CYP20A1, CYP2R1, DBF4B, DDAH1, DEFA6, DENND4A, DHX16, DHX40, DMD, DNAJB12, DNAJC9, DNM1, DOC2B, DRD2, EDEM1, EEF1AKMT3,
EEF1G, EHF, EIF4G3, ELF2, ELOVL5, EMC1, ENTPD2, EPB41L5, ESR1, ETAA1, EXOG, FABP2, FAM131B, FBXO22, FCF1, FECH, FGF16, FGF6, FILIP1L, FOXH1, FRMPD1, FSCN3, FSTL1, FZD2, GCGR,
GDAP2, GIGYF2, GJB3, GLA, GLG1, GNAT1, GON4L, GPRASP3, GRIK1, GZMK, HAUS6, HDAC3, HEMK2, HES2, HIVEP3, HLA-DRB6, HMGB1, HOXC5, HRK, HTR3A, HTR6, IL25, INS, INTS14, ITFG1,
ITGAE, ITPKC, KAT5, KCNA4, KCNIP2, KCNN1, KDM3A, KHSRP, KIAA0753, KIR2DL1, KIR3DX1, KRT35, KRT85, LARGE1, LHX5, LIMS2, LIN7B, LINC01963, LMAN2L, LOC100287590, LOC100507164, LOC729164, LRFN3, LRP2, LRRC1,
LRRC37BP1, MAN2B2, MARCHF3, MEGF8, MERTK, MIR622, MKRN1, MLPH, MMP27, MPDU1, MRM1, MRPS10, MTMR9, MTSS2, MYL6, MYO15A, MYO7A, NACA, NCAM1, NDST1, NDUFA9, NDUFAF7, NDUFB2, NEK3, NETO2,
NEUROG2, NFATC2IP, NGF, NHLH1, NOL10, NOP14-AS1, NPC1, NPEPL1, NPPB, NPY2R, NSMCE4A, ODAD2, OLFML3, OR1F2P, OR7A17, OR7E19P, OS9, OTUD7B, P2RX3, PAFAH2, PBX2, PCBP3, PCDH1, PCIF1, PDZD2,
PEX19, PI4K2A, PIK3R5, PIN4, PLEKHA5, PNLIP, POLR3K, PPM1A, PRDM11, PRDM13, PRKACG, PRKG2, PRMT3, PXDN, RAD51B, RARA, RASL12, REG1B, RFTN1, RGS6, RNASEH2B, RNF111, RPL29, RPL30, RPL7A,
RPS10, RPSA, RTEL1, SAP18, SCIN, SCN2B, SCN7A, SCNN1D, SEC14L4, SELP, SH3PXD2A, SIK2, SIRAL2, SIRT1, SLC17A6, SLC2A11, SLC35A3, SLC9A7, SMAD9, SMO, SMUG1, SNX27, SORBS1, SORCS3, SOX18,
SPPL2B, SPRING1, SRRM1, SSTR1, SYTL2, TAB1, TADA3, TAF9, TCP10L3, TEX41, TFDP3, THSD4, TIGD6, TINF2, TMCO6, TMED7, TNFRSF10D, TNFSF14, TOPBP1, TRAK2, TRIM58, TRIM66, TRMT61A, TRPM8, TRPV2,
TTPA, TUBGCP4, TXNRD2, TXNRD3, UBE2B, USH1C, USP27X, WASL, WBP4, WFS1, YEATS4, YIPF4, ZBTB5, ZDHHC13, ZKSCAN3, ZNF143, ZNF234, ZNF335, ZNF442, ZNF606, ZNF667, ZNF79, ZNF813, ZW10, ZXDC
